Sulfisoxazole-2500 mg/kg in Corn Oil-Rat-Liver-1d
Rattus norvegicus, Enrichr library DrugMatrix

Set type: genes differentially expressed in rat or human cells and tissues after a compound
Resource: https://ntp.niehs.nih.gov/drugmatrix/

Up-regulated or higher (277):
Ibsp, Baat, Gamt, Asxl1, Fgb, Cyp7a1, Mvd, Vdac2, Tsc22d1, Alb, Orm1, Mif, C3, Fh, Stac3, Adh4, Stard10, Apoa5, Lypla1, Pklr, Plg, Cpq, Slc3a2, Cyp3a23-3a1, Ces1c,
Slc10a1, Fads1, Hdac1, Ppp1r3c, Cldn3, Dpyd, Cdv3l1, Fzd5, Ugt2b15, Dapk1, Fabp1, Ypel3, Slc4a2, Puf60, Ndufa5, Oas1k, Psmd9, Mfn2, Cpb2, Stat2, Usp18, C9, Csrp1, Jade1, Clta,
Iftap, Cyp3a9, Rbm8a, Tars1, Msmo1, Gclm, Pts, Hadhb, Popdc2, Lcat, Canx, Sec23b, Pabir1, Ndfip1, Fth1, Sc5d, Copb2, Psme1, Hexa, Smpdl3a, Qprt, Hacl1, Ung, Cyp2c6, Cpt1a,
Mrpl15, Ebp, Prdx1, RGD1565889, Irf9, Mpst, Cebpa, Vps29, Ctdsp1, Tmt1a, Zfyve21, Pgrmc1, Gars1, C2, Tomm22, Rnls, Cpt2, Tmem223, Mlycd, Serpina10, Bmp1, Gstt3, Sec11a, Slc22a18, Cyp3a18,
Cdh17, Azgp1, Rab11a, Sod1, Mvk, Slc25a20, Scp2, Nop53, Hspa8, Sdc2, Ak2, Nlgn2, Hao2, Bri3, Tln1, Slc38a3, Pigr, Proc, Hnrnpm, UGT1A6, Papss2, Ttn, Map2k5, Rps3a, Adhfe1,
Ppp1ca, Pbld1, Pnp, Spcs3, Stmp1, Cyp8b1, LOC100910973, Lrrfip1, Acsm2, Amacr, Timm13, Acadl, Selenbp1, Fbxw5, Tcp1, Ephx1, Lsr, Cops9, Htra1, Hsd17b2, Fmo5, Lgals8, Rps7-ps20, Hsd17b10, Acaa2,
Gne, RGD1565157, Lamtor4, Gc, Sdhd, Col18a1, Acly, Polr2f, Ftcd, Slc25a25, Dcxr, Alas1, Cyp2c11, Cyb5a, Papolb, Asgr2, Lipc, Slc22a1, Aox1, Pck1, Hmgcr, Dpys, Inhbe, Sparc, Ywhah,
Acadm, Adra2b, Cars1, Herpud1, Fabp7, Ugdh, Npc2, Adi1, Fam111a, Masp2, Ppdpf, Fgf9, Lamtor2, Furin, Pon2, Nqo1, Enpp2, Cxcl12, Exosc4, Emc3, Cela1, Slc37a4, Myh9, RGD1564906, Tob2,
Eci3, Apoa2, Hsd17b6, Apoe, Cdip1, Gcgr, Abcb11, Hibadh, Nit2, Pyroxd2, Atp5mc3, Nme3, Ang, Gstp1, Serpind1, Calm2, Tor1a, Pah, Hspb8, Rpl10, Comtd1, Mtarc2, Selenop, Dpp4, Fahd1,
Isca2, Upb1, Clp1, Ca5a, Fasn, Slc25a10, Acox2, Rraga, Cp, Gstt1, Gjb1, Cyp4f6, Maob, Abtb1, Slc38a4, Sars1, Oaf, G0s2, Macrod1, Stbd1, Dsp, Acss2, Cfi, Akr7a3, SULT1C1,
Dhtkd1, Alad, Diaph1, Pdcd6, C5h1orf50, Cdh1, Eif3g, Srsf11, Tat, Ppp4r3a, Hadh, Rpl39, Dhrs3, Decr1, Slc22a7, Cib1, Atp5mf, Nt5e, Abhd14b, Cyp2e1, Gadd45gip1, Churc1, Rcl1, Itih3, Bola1,
Cnn3, Faap24

Down-regulated or lower (323):
Dmgdh Cd74 Nr0b2 Mat1a Pccb Ccdc47 Atp6v0b Uqcrc2 Havcr1 Xylb Nme1 Echdc2 Lias Osbpl9 C4bpb Fetub C18h18orf32 A2m Insyn1 Vtn Apoc1 Eif2s2 Prelid1 Lage3 RGD1561181
Ahcy Snx3 Haao Timm23 Sod2 Psmc1 Cisd1 Wdr83os Comt Rpl12 Alcam Hnrnpf Gdi2 Cdc42 Acaa1b Smim14 Ankrd13c Lhpp Tm4sf4 Sypl1 Ndufb8 Cyp1a2 Sec22b Pgam1 Stmn1
Ttc13 Cth Pdia5 Nme2 Abi1 Pacc1 Sult1a1 Rab38 Tpt1 Psmd2 Mdh2 Taldo1 Aldh3a2 Akap4 Rarres2 Psma5 Tmem248 Esd Mrpl32 Ldha Gsta2 Mrfap1 Stap2 Atp5pb Serp1
Rnf10 Mrpl17 Rbbp7 Osgin1 Mgst1 Mrpl28 Bpnt1 Cdk1 Psmg1 Srsf5 Pttg1ip Atp5po Bckdhb Kynu Apoa1 Gstm1 Gsta3 Timm8a1 Gbe1 Tbca Enpp3 Rrp7a Eef1g Prdx4 Cxxc5 St3gal6
Hal Insig2 Cdo1 Fbxo7 Creg1 Cox7b Prpsap2 Serpina3m Fcna Pxmp2 Sult2a1 Fbxo9 Txn1 Dstn Acp2 Sar1b Pgap6 Hrg Sf3b3 Asgr1 Vps51 Glul Nudt4 Mtarc1 Psme4
Snw1 Mpc1 Adh1c Sert1 Vkorc1 Napa Avpr1a Rbm39 Rpsa Rps17 Atp5f1c Chpt1 Slc25a3 Nedd8 Ndufv2 Tmem14c Snrnp25 Cycs Acsl4 Sub1 Rcbtb2 Sptbn1 Lamp1 Creld2 Prph
Rpl32 Gnpnat1 Clec4f Hacd2 Nrep Eln Akr1a1 Cdkn1a Tln2 Myadm Psma6 Clpx Ddc Rpl6 Prdx2 Tmem176a Pfdn5 Rps15 Plpp3 Acad8 Txndc12 Fah Itih4 RT1-Da Gckr
Gck Depp1 Stat3 Pfdn1 Slc39a4 Ssr3 Psmc2 Ccl6 Chka Grhpr Pecr Park7 Bkgd Cyp2c22 Ubl3 Serf2 Pdia3 Selenof Pfkfb1 Rpl23 Echs1 Fkbp11 Pgk1 Ube2b Rnf8
Ddhd1 Serpina3n Rexo2 Mier1 Khk Fahd2a Mal2 LOC685548 Mtch2 C1qbp Clcn1 Tmbim6 Psma2 Prodh2 Echdc1 Cyp51 Eif4a1 Tmed7 Babam1 Srd5a1 Wdr11 Eef1b2 Hspe1 Cyp17a1 Uba2
Eef2 Tsku HSD3B Mrpl42 Hp Mrps23 Ubl4a Ybx3 Tmem147 Pdia4 Reep6 Slc25a30 Cavin3 Hspa5 Rack1 Timm10 Swi5 Pnrc2 Hmgcs1 Hmgn1 Psmd13 Me1 Cd302 Smpd1 Gnmt
Nfib Atp5f1a Zfp36l1 Mrps12 Ndufb11 Ammecr1l Rpl29 Hmga2 Hnrnpk Acta2 Akr1c14 Secisbp2l Mrps7 Slco2b1 Arcn1 Trappc13 Pnrc1 Tmem38b Prodh1 Sccpdh Gnb1 Serping1 Nit1 Psmb7 Sult1e1
Tacr1 Pon1 Pmvk Lamp2 Aspg Retsat Tfam Ier2 Nsdhl Sephs2 Agxt2 Smad5 Otc Gk Coa5 Srrm2 Phb2 P4hb Rpl10a Slpi Cd1d1 Pxmp4 Mrpl10 Adora3 Erp29
Ndufb5 Tm9sf2 C4bpa Anapc5 Amfr Psma4 Sdf2l1 Gda Carhsp1 LOC100125365 Ca3 Adora1 Aadac Cept1 Ppa1 Dgat2 Rps20 Tubb4b Pemt LOC120101643 Bmal1 Asic3
